Genes Up-Regulated In Friedreich Ataxia iPSCs Expression Vs IPS-J1-12-BJ1-iPS12 Cell Line GSE22651
Homo sapiens, Enrichr library HDSigDB Human 2021

Study: GSE22651
Set type: gene signatures collected for Huntington's disease research
Resource: https://www.hdinhd.org/

Genes (1493):
SEPTIN9, SNX29, TLN2, CNOT1, CPZ, IGFBP4, PCNX3, NECTIN2, SLC8A2, MYO7A, CHD7, DERL1, PURB, SEC16A, CHN2, CPEB2, NTN1, HECTD1, NRP1, SLC71A2, MBTPS2, JUP, CANT1, ADPRHL1, ZNF446,
ANKRD13A, CRPPA, GHR, LYPD6B, PPP1R1B, NABP1, BRPF1, HAS2, EXT1, TGIF1, PLAC8, CHIC2, TOR1AIP1, DACT1, CKAP4, TMEM51, CLSTN1, VASN, ABCC4, NRDC, OTOF, APOM, SERPINI1, TRIM55, KRTAP6-2,
AP1G2, EGFLAM, CPEB1, NPFFR2, SLC20A1, UBE2J1, RASSF1, SOX21, CTSB, HEY1, SELENON, RPS26P11, MUC6, CNKSR3, SERPINB8, PLEKHB1, ACAA1, KCNA5, TWIST2, HCCS, KLK6, UGT2B4, BNC1, ATP6V0A4, BNIP2,
BOC, SOCS2, ACIN1, OLR1, PCNT, TNFRSF21, RCOR3, CACNA2D2, SH3BP4, EYA1, GSTK1, SAFB2, APH1A, SUSD1, PWWP3B, CABP7, PTPN1, CRTC1, KITLG, TP53RK, TAGLN2, JUND, PLCXD3, NCSTN, PITX2,
AGA, PMEL, AFP, NDUFAF7, TMEM123, RCE1, CRB3, AOX1, COL6A1, COL5A2, CDKN1C, PCSK7, MERTK, BST1, FBXO6, LCP1, COL4A6, CFTR, UGT2B15, PLPP1, APEX1, MRGPRF, SLC49A4, FNDC5, PLEKHA7,
SPPL2A, TMEM121B, MARK1, TNNC1, CH25H, GTF3C1, FUT2, TDRD7, VDAC1, LRRC3B, KCNJ13, SAT1, DPY19L2P1, CMTM3, GUSB, PRR5L, BTBD3, MUC1, FBXO10, BMP2K, FBXO11, DELE1, RARRES2, NOSTRIN, ROR2,
CD276, SCARF2, RNF19A, PLD2, SORBS2, SEMA5B, ANXA7, SLC7A3, DLG4, CRYAB, PAMR1, POU4F1, ABHD16A, KCNJ2, GSTA3, HAPLN4, SRPRB, ADGRG1, FUT4, PYHIN1, CDC42BPB, SMYD1, GPR183, DGLUCY, LRP2,
SLC67A1, SLC7A7, ACSS2, ARHGEF11, ITPKA, MXRA8, ANXA1, USP19, ACKR3, DCN, CDK5RAP3, WDR45, TFDP3, ATP1A1, GSN, ST3GAL1, PCK2, FGFR3, BBS1, UACA, P4HA2, ANO8, EPCAM, AMDHD1, EXOC7,
RUNX1, SAMD3, SMAD3, IRF9, IFTAP, TAF1C, ARHGAP28, CX3CL1, LAMA1, RUFY1, PRDM1, NSMAF, TMCO1, RTN4, TMPPE, RNMT, SHC1, RHOBTB3, PON2, YWHAZ, STAP2, SLC35E1, FN1, NAB2, LRRN1,
TM4SF5, FMO1, ERGIC3, RADX, CHAMP1, TMEM62, BTBD6, DGCR2, ARL2BP, ELP5, OPCML, NOD1, KLHL14, ACP3, ADAMTS18, EPHB1, TAF15, IL11RA, LAMP3, LMO1, SGMS2, ELMOD1, ST14, SLC35A2, POLR3H,
ACOT4, SERPINA1, GNA12, VGLL1, ANKRD6, UBB, UGT3A2, DERA, GAS1, EPHA4, DDX23, DHX16, BASP1, LIG1, ARHGAP32, SPHK1, AKAP8, F3, CYB5B, KLF2, CHRNA9, OSBPL5, MEIS1, MINDY1, GATA3,
FIGNL2, ATP6V1B1, RSRP1, SAMD5, PCM1, FZD4, STMN2, ARHGDIB, RAB7B, HEG1, SND1, TMPRSS2, GRINA, FRAS1, ZFP36, TMEM191C, KHDRBS3, ST8SIA4, BMP2, BEND4, AMER1, JUN, SLC11A2, POLR2C, PARL,
TMEM220, BIN1, SRC, ITM2C, TRAM1, FZD2, ZDHHC15, SYDE2, DACT2, CHD4, MMP28, CEP164, PCDH7, ACE2, FOXA2, RBM24, CLDN6, TMEM154, PLCL2, DOLPP1, TGFB2, ATP2A2, TFAP2B, MACROH2A1, LRRN4,
ALPK2, MSX2, MBTPS1, MAGED1, EFNA5, GLCE, SNAI2, APOE, SLC2A10, TGFBR3, NFKBIA, MVB12B, ATG9A, CREB3L3, SLC35B1, ARID5B, SYT7, CHFR, KCNT1, VIPR2, TSC22D1, HAND1, VTN, ATP9A, ENPEP,
MOXD1, HOXB5, TBC1D9, MTCL1, MACO1, FOLR1, UNC5D, KLHL41, GRHL3, ADGRL1, ARHGAP24, FMO5, APOBEC3F, NCEH1, SPTBN2, DYNC1I1, SLC25A18, APP, PSG9, KRI1, IGSF1, MICALL1, SLIT3, POU3F1, PARP9,
PHLDA1, TMEM144, GOT2, SLC66A2, STRA6, SON, TIAM1, AHNAK, ZNF431, NRIP1, EPC1, FREM1, NDN, PLXNB2, CNPPD1, AGAP3, CCN3, FST, PRPH2, CCDC92, SVEP1, PXYLP1, SERPINF2, AKTIP, IL17D,
UGT2B28, DPP4, TNFRSF19, REPS1, SCARA3, TMPRSS13, PI4K2B, S100A10, ACOX3, CDH11, CST3, EPAS1, TMEM59, PCDH11X, ERP27, FSHR, APOA2, TRAM2, POLR3C, TLCD3A, WDR33, VCAM1, HKDC1, HLA-DQB2, CD99,
ALOX12, HSPD1, DRC11, HMGA1, LHX2, REEP6, ANXA8L1, CCDC71, FAM89A, KIAA1217, MMGT1, GPR137C, RNASE1, CD2BP2, CNTROB, A1CF, ETNK2, PEX11B, IFNGR1, SREBF1, CER1, DKK4, IGFBP6, SLC35G1, FOXD1,
APOBEC3H, JMJD4, TLK2, KCNJ6, TMEM184B, LMBRD2, PRKCH, FEZF1, DDR1, TMEM54, TTC13, LMX1A, DVL3, AGPAT4, NCOA5, KCNN2, MDK, ENPP2, NRG1, CALM1, IPO8, TTR, FURIN, CENATAC, FUT2BP,
SFXN5, UNC79, GATM, GCNT1, CRH, SOX7, PTPRE, KRT19, LYPLA2, CLDN9, SGCG, ZC3H4, WNT5B, COL4A5, PHF20L1, THBS4, EPHA1, MEIS2, MTTP, ATP7B, ANXA2, SNX29P2, ATP2C2, GPRC5C, ESS2,
PSG7, DDX56, ZCCHC12, RSPO3, COL18A1, DNAJC22, BEND3, ZC3H12B, IGFBP7, NRP2, TMC7, DOLK, ATP5F1E, FAM151A, ECD, SETD1A, TMED5, CEBPA, TMEM258, HYOU1, MSX1, CPN1, WDR62, NR3C1, IHH,
NEDD9, QRICH1, EPPK1, COL3A1, MPZL2, APOB, METRNL, ARID3A, PLBD2, LRRN3, LRRC75B, RAB5C, ZNF324B, CDKN2B, ANO1, TMEM43, TFAP2A, EFHD1, DHRSX, EMID1, STOX1, RIPPLY3, VIM, HSD17B2, CEACAM1,
SPTLC1, PCDH20, PROM1, KCNJ16, SLC3A1, RYR1, SLC51A, LIMCH1, TMEM94, HEXB, PGK2, OR8G3, GLMP, TBX3, CERS6, SLC7A2, PRKD1, IDNK, TGFBR2, NDNF, PSMA6, LUM, FBN2, PCNX4, COPA,
CLK1, SLC16A6, RBP4, KRTAP6-1, PTK7, COMMD8, TSPYL3, LEF1, BCAP29, CANX, C5, SOAT2, SCARB2, CSPG5, SEC24C, SPRING1, PDE3B, TPMT, SYT4, CACNG7, RAB11A, CPN2, C1QTNF1, INSIG2, PALLD,
TM9SF1, SLC13A5, CAPRIN2, THBS1, SHISA3, DDX42, F10, WNT5A, FJX1, EFNA1, UPK2, ALB, ADHFE1, PITPNM1, BTF3, XBP1, SLC39A1, AIPL1, PPARG, TIMM10, SDF4, BRINP1, EFS, SGSM2, RIPOR2,
ZMPSTE24, CEACAM6, MRAP2, PRODH, LHFPL6, SLC9A6, CCDC97, TMEM131, GGCX, PTPRF, PCDH11Y, CSF1R, NPY, WNT4, SHB, APOA4, KEL, FAM171A1, BBS2, LHX8, KANK1, NPHP4, L3HYPDH, TSHZ1, TTC3,
SSUH2, SERTAD3, ATP2B4, LINGO1, SMIM13, MCM5, NPL, HDGF, SESN3, MICOS10-NBL1, TRPM6, TBX15, RNF121, FOXA1, ZFYVE27, ICE2, TFPI, DUSP8, ADCY6, RFFL, SELENOS, FHIP1B, MGST2, CSPP1, CMTM6,
DUSP5, ANXA2P2, SOWAHA, HABP2, CSNK1D, SHTN1, SLC22A7, NUP85, PLAT, ZNF746, RNASE4, ZSWIM8, ZNF518B, SNHG5, NAGPA, DLK2, ADAMTS19, CLDN10, CAMK2N1, EFNB2, SLC35B2, FRZB, ACSL5, ZBTB46, POLE,
SEPTIN2, INPPL1, CPXM2, MMP10, CNTNAP3C, NLRP2, NIPA2, CNTNAP3B, ANGPTL2, SDC4, ZDHHC6, LEAP2, LLGL1, SPARC, PRSS12, HPS1, HACD1, CABIN1, KRTAP6-3, COLEC12, ARNT2, DLK1, KRABD3, GNPTG, BMP1,
MYL3, HERPUD1, APOBEC3G, ABCG2, ATRN, GLIPR1L1, CTSZ, ASXL1, TMEM109, ACOX2, SMG7, PRUNE2, PAM, SPINT1, ASIC2, ALCAM, CXXC5, ISL1, RNF217, DDIT4L, MPZL1, DAAM1, LAD1, MYL4, KLHDC8A,
ESYT2, RALB, DIO2, YPEL2, CXCR4, NPAS4, IGDCC4, ENC1, SF3B4, CSF2RA, SPTLC3, YTHDC1, NAALAD2, MEPCE, EML1, LRRC8A, ZC3H14, ABCA1, VWF, DDHD2, EIF4G2, DDX1, LIPA, HPGD, RCN1,
GREB1L, FHOD3, NOG, SOX9, CDH17, TCIM, LOX, CDS2, TTYH1, CARD10, F2RL1, HDAC6, SLC5A6, PDGFRB, SLC7A8, LAPTM4B, PSG4, BAG5, FOXO3, EYA2, PCDH19, GATA5, TRAF6, ATP13A2, KRT7,
KDELR3, KHDRBS1, WASHC2C, CYP26A1, LY6E, MYOF, SC5D, GAD1, APLP2, SUPT16H, WASL, ABCB9, YPEL5, AHSG, ZFHX3, ZFHX4, HMGCS2, B3GALT5, ANO2, FLRT2, RGS16, CDH4, REV3L, DKK1, SIMC1,
RGN, CDH6, CGN, EFNB1, PTGS2, MAGI3, PRXL2A, STK36, DPYS, ITPRIP, ARHGAP23, CYP2S1, RBKS, UHRF1, PHC2, PDIA5, PLG, HOXA5, P4HB, A4GALT, SERPINE1, GALC, APOC1, NTF3, VPS37B,
AZIN1, DISP3, RUNDC1, SH3GLB1, CSNK2A2, ARMCX3, FOXQ1, PGM5, GLIPR2, LIPG, SULT2A1, KIFAP3, AMFR, MNDA, HELQ, ZIC2, ZBTB9, PKDCC, TP53BP1, TFF1, PROS1, NFIX, TMEM185A, NQO1, ZNF750,
DNAAF5, RHBDL3, NELFCD, GDPD5, MS4A10, LRFN5, AKR1B10, TF, SPATA2, PRRC2C, SALL1, PROZ, COL4A3, TESK1, ATP12A, CRKL, WDR1, PABIR1, CUL4A, ZBTB20, NFE2L1, TRAK1, CLN3, AKR1D1, TRIL,
CC2D2A, SLC25A20, STT3A, MED12, PHF2, DPPA3, ANXA8, NCAM1, ADAMTS9, TNS1, SUN2, SMTNL2, CHD9, CTTNBP2, FZD5, WDR11, APOBEC3D, EZR, LIMA1, CLDN18, LRIG3, SLC35D1, SPOCK1, KRT8, THNSL2,
HNMT, DLX3, EPB41L5, CDH18, APOC2, AGO4, DACH1, DYNC1LI2, CBLB, MCOLN3, IGFBP3, ZNF45, UBASH3B, TRPC7, GABRP, ESYT1, KLF4, IGFBP2, LRATD2, STRC, CNTNAP2, EPHB6, FLNB, CCDC81, CNOT12,
HIVEP1, KCNK12, ASNSD1, YTHDF1, KRT80, NAV2, PRAG1, MNT, SETD2, CSRP1, PRKCE, BCDIN3D, CDCP1, VWA1, PCDH18, APPL2, KANSL3, ARL6IP1, FAM156B, GUCY1A1, PLEKHG2, CLPTM1, PPP2R3B, LMF2, GSTA5,
CALD1, PRP4K, GSTT1, SFRP1, ARHGAP1, PLXNA1, BNIPL, EPM2AIP1, NBL1, SLC22A23, RBPMS, SGK1, PTBP3, EMC7, ITFG2, TJP1, ALX1, NOTCH2, TAX1BP1, ITFG1, UGT2B11, OR8G2P, TCEA3, SFXN4, ASGR2,
COL6A2, RBP2, BTBD17, PMP22, PICALM, WDR37, VPS53, RETREG2, HOXB2, NGDN, PDE4B, BSG, SRSF2, EPSTI1, ZSCAN20, DNAJB9, SEMA4A, GJB2, PRRX1, CHST15, CD44, TMBIM6, FBLN2, BRCC3, WIPF1,
TCIRG1, ATP2C1, HOXB8, SMAGP, BMF, GAS6, BHLHE40, MGRN1, SH3PXD2A, SMIM3, GLB1, EZH2, EGFR, G6PC3, TENT5A, NLRP7, S100A14, LCMT2, ELMO1, PLA2G2A, PTGS1, CTSE, SLC40A1, EPHB4, ABHD4,
NXF1, TGFBI, FBXO46, ADGRE2, MYH9, TMSB4X, TIMP2, STOM, CCKBR, TRO, AMHR2, DDX39B, OAF, ANO9, FILIP1L, LRPPRC, DCAF15, NEK6, SLK, DPEP3, RASD1, RPS26, B3GLCT, FASTK, RAB12,
SPINK1, SUSD2, STRCP1, DOP1A, HMX2, CAPN13, CLDN1, DHDDS, SHC2, SLC44A1, GPR37, ARHGEF3, FBXO38, SERPINB9, PDZK1, PSG3, CDC42EP3, RAI1, DLX5, IER3, MLLT6, ATP6V0A2, ATXN7L3, PAPPA2, CA2,
HLA-DQB1, LHFPL4, ANXA9, LANCL2, AGPS, BDNF, REEP1, DEFA5, ACTA2, FEZ1, TMEM79, COL2A1, MAF, C1QTNF6, PIN4, PLAU, ADPGK, MFHAS1, IGSF3, COL9A2, APOC3, PDGFA, FGA, KCNMB3, CCDC120,
SERINC3, FGG, GNA11, PPP1R3B, CRYBA1, MED28, LGI1, MBNL2, PIGN, ABCC6, SLN, PPT2, MGST3, DOK4, SMOC1, SMC3, PAQR6, DDC, CDKN2A, TPK1, TFDP1, OLFML2A, COLGALT1, NCOA6, DIAPH1,
TFAP2C, MOGS, CNTNAP3, SLC39A5, GSTA1, MAP3K4, DHX32, DRC4, ANTXR2, CREB3L2, CDC42EP4, L3MBTL2, SLC37A3, PRICKLE2, RRAGA, NOS2, CCR7, RPN1, DAB2, CTSD, SERPINC1, AGRN, SLCO2B1, UNC93A, GGNBP2,
SPRTN, SERPINA7, S100A16, ERMARD, VPS52, SFMBT1, KCNF1, NPPB, IRX5, TACC1, EPB41L3, GALNT10, GRM4, ACLY, FBXO28, AKR1B15, PI4KB, RARB, ADAM19, BID, ZFC3H1, PAPPA, NCOA7, PGAP3, PSMD1,
CHST10, MAT2A, FTCD, CEMIP2, DCTN5, APBB3, KYNU, SMO, RGS4, SLC6A8, SH3BP5L, NPHP3, ADTRP, KANK4, UGT2B7, LAMP2, RPS23, SVIL, WASHC2A, FOXI2, MOCS3, PRRC2A, ABCA4, DSC2, PDZK1P1,
FOXC1, RFX5, IER5, TAC1, ITGB4, NOTCH3, LZTR1, GAA, DPY19L2P2, MANEAL, SHISA2, NPTN, NAT8, CBLN1, OPTN, PPP2R2B, GLI3, RBMS1, ACP2, ALG8, ZNF280D, SH3KBP1, PPFIBP2, WLS, CEACAM7,
THAP12, MYADM, ZNF35, EPHB3, AKT1, CDC25B, SCUBE3, SLC35E3, QPCT, HACD2, OTX2, CETN2, GPC3, GRM8, NR2F2, PLEC, ERP29, TP53I11, SRRM2, KLHL21, TRPC4AP, PSMD12, INAVA, VTCN1, RGL1,
TP53BP2, KCNK13, TMT1B, HNF1B, CYB5D1, SERTAD2, NBN, DSP, CADM1, COL7A1, FLRT3, STX5, PSG1, CPQ, SLC30A3, HAPLN1, TM4SF1, HTRA1, PPP3R1, THOC5, ADGRE5, LOXL4, PCDH8, DUSP10, RBM5,
TUFT1, MAP6, DAG1, ACADL, AFM, PSG6, SLC38A10, SLCO2A1, CLSTN3, RCAN1, GRN, SCHIP1, NFIB, FAM43A, DPY19L2, CLCF1, PSMD9, NUAK2, IGFBP5, ABI2, PNKD, NEU1, FXR2, DHX40, RPS6KA5,
GPX2, CYP1B1, SUPT4H1, BPNT2, TM6SF2, MTARC1, SYNDIG1, PDGFRA, SGSH, TJP3, TNFRSF1A, TNC, SELENOH, RAD23B, TMBIM4, BTG2, AMER2, TMEM191B, RPL22L1, SYNJ2, STAM, PABPN1, TRIP4, MAPRE3, HPX,
CDRT4, LPAR5, COPB2, CCDC6, TACSTD2, DRD4, AFAP1L2, S100A6, ELAC1, SYN1, SYS1, GOLIM4, CDH1, TIA1, TULP4, FEZ2, PTPRM, TMEM39A, DLL1, RELL2, A2M, GCGR, MACROH2A2, CACNA1E, SMLR1,
NRBP2, AK2, CEP162, DDX17, ZFAND5, EIF4B, APOA1, ID2, TBC1D14, CAVIN3, ALDH1A1, TYRO3, MSI1, CSTF3, TNS3, PAX6, ANKS1A, SLC43A3, EEA1, CACNA2D4, SLC20A2, PRNP, TBC1D19, DEF8, TMEM132A,
SFRP5, USP3, AMOT, COPG2, NEFM, UBR1, NPC1, DYNLT3, ALDH3B2, UGT3A1, WDR6, FYB2, TPP1, DIO1, PPP1R13L, TRIM39, PLA2G12B, CDX2, RAB31, CRMP1, LAMP5, LPAR1, GASK1B, ATG16L1, DLGAP4,
MTMR3, TMEM259, WDR91, PSMC6, UGT2B17, MEP1A, TDG, ENTPD6, PTDSS1, POFUT2, ADGRG7, HSPA12A, P3H2, IL13RA1, FAM20A, FGB, ZNF235, STK40, TRIML2, ANPEP, UGT2B10, COL6A3, FAM156A, AP3B1, SUPT5H,
PITX1, CACNB3, MARCHF4, EXOSC10, PBXIP1, LGALS3BP, DDI2, LRRTM1, ZBTB33, SMARCA2, LRRC32, ATP5F1EP2, LRRFIP2, FAM184A, ATXN2L, RIN2, LIPC, CS, ZMIZ1, RIPK1, GSTA2, CNMD, TAOK2, HS6ST2, NUMA1,
ERRFI1, MOK, MBD6, ZCCHC18, CEACAM5, LAMP1, DGCR8, BCL2L1, PSG8, DTNA, APOBEC3B, MAZ, GFRA3, CNTRL, SRPRA, ZNF324, SRR, KIDINS220
